# 5-Fluoro-2'-Deoxyuridine-54 mg/kg in Saline-Rat-Bone marrow-1d

Organism: Rattus norvegicus
Source: Enrichr library DrugMatrix
Set type: genes differentially expressed in rat or human cells and tissues after a compound
Resource: https://ntp.niehs.nih.gov/drugmatrix/

Up-regulated or higher (317):
Slc30a9, Fam76a, Cox5a, Ybx3, Ran, Vwf, Asic3, Glod5, Orai1, Psmc2, Scn4a, Ywhah, Cavin2, Tmem176a, Nup107, Cdkn2c, Orc6, Rad23b, Col4a1, Ppp1cb, Anapc5, Rab8b, Nptxr, Usp14, Mdh2,
C1qbp, C1qa, Srgn, Sod2, Nedd4, Ccna2, Uba2, Prdx2, Sec23b, Urod, Ctla2a, Cdc42ep3, Kcna2, Ppp4r3a, Chst10, Usp7, Emc10, Tmed2, Cad, Prg2, Pck2, Gp5, Faap24, Stx7, Atp5mf,
RGD1564906, Psma5, Esd, Pdia3, Hrg, Prkar2a, Psmg1, Selenop, Cxcl12, Eri1, Timm8a1, Peli1, Tmed7, Vps51, Srrm2, Tmem183a, Sdf4, Mtmr2, Pla1a, Rps20, Rbbp7, Mgat3, Tmem14c, Tfrc, Mmp2,
Incenp, Mier1, Kmt5a, Rps19, Sdhb, Tnfsf13, Ndel1, Inhbe, Cbln2, Btf3, Bzw1, Stradb, Ca2, Fcna, Nme2, Taldo1, Vdac3, Memo1, Ypel4, Auh, Tspan12, Bcas2, Rps6, Fn3k, Mta2,
Lbr, Gsta2, Pacc1, Fam174a, Canx, Bzw2, Akr1a1, RGD1561181, Pecr, Sparc, Cdr2, Rack1, Csrp1, Tpm4, Cdca4, Mki67, Atp5f1a, Nedd4l, Hmgb2, Mknk1, Fech, Banf1, Alad, Stt3b, Atp6v1a,
HIAT1, Hemgn, Cd36, Ddx27, Ccng1, Maf, Ndufb5, Ankmy2, Esam, Rbm3, C1qb, Fads1, Mrps5, Dapk1, Smpd1, Med1, Slc9d1, Minpp1, Rec114, Pcbp1, Mpst, Stmp1, F5, Psma2, Rpl21,
Anapc2, Ppif, Manf, Sdcbp, Tubb5, Dnase1l3, Nipsnap3a, Cfl1, Capn15, Ivns1abp, Scamp2, C2, Net1, RT1-Da, Sub1, Ldhal1, Fgl2, Prc1, Snrpel1, Rpl23, Ptpn11, Shmt2, Anp32e, Cnot10, C1qc,
Dhrs11, Swi5, Pnp, Rpsa, Hspa5, Pon2, Usp32, Lage3, Mrps30, Rbpms2, Selenof, Emb, Gja1, Dusp11, Tln1, Itgb1, Pdlim1, Lcp2, Mogs, Cmpk1, Fam117a, Srm, Axin1, Mthfd2, Igfbp5,
Cltc, Tceal8, LOC120102456, Rab5if, Zfhx4, Gars1, Arf4, Gclc, Eif2s2, Atic, Glul, Pip5k1b, Gas2l1, Myh9, Micos10, Endod1, Hnrnpf, Tpm2, Atosb, Mag, Spc24, Tagln2, Adora3, Top1, Rnf187,
Fcgrt, Akt2, Prph, Dnajc8, Fhl1, Atp5mc3, Fbxo7, Nlgn2, Ttyh3, Sf3b3, Gclm, Flna, Lgalsl, Arl2bp, C17h6orf62-ps1, Hnrnpa1, Stard7, Gorasp1, Alas2, Rexo2, Nfe2, Bcap31, Nme1, Rrm1, Hmbs,
Uqcrh, Dazap1, Txn1, Bpgm, Hspe1, Msl1, Dot1l, Rps10, Smox, Thada, Lcp1, Rpl29, Ndufa5, Nxt1, Ctbp1, Prps1, Hprt1, Clta, Usp33, Tns1, Ciao2b, Slc40a1, Psmb7, Gypc, Cd63,
Tubb4b, Fermt3, Atp5pb, Ssr2, Ankrd13c, Tarbp2, Ldha, Eif4e2, Hk1, Tmed9, Irf9, Rpl6, Baat, Srsf5, Ghdc, Rnf10, Rpl10, Ssx2ip, Cs, Wdr13, Septin5, Rps17, Shprh, Npy, Tacr1,
Pcolce, Raly, Sdhd, Gins1, Gatad1, Son, Abcb10, Xpo7, Sec11a, Hmga2, Rbbp6, Rb1, Dstn, Pabir1, Cept1, Popdc2, Atp6ap2

Down-regulated or lower (283):
Gadd45gip1, Anxa1, Pgk1, Atp5f1d, Polr2g, Nop53, Wbp2, Cib1, Unc93b1, Lgals3, Cotl1, Mpp1, Pts, Ap1s2, Gmfg, Lsp1, Babam1, Ebf1, Atg16l1, Pth2r, Wipf1, Cnot2, Psmd2, Fuca1, Wdr83os,
Pik3cd, Copz1, Macroh2a1, Rnpep, Stk38, Ap2m1, Med25, Ppp1r18, Usp3, Arl4a, Lig1, Septin1, Trir, Zfp36l2, Map4k2, Sae1, Cmtm7, Spag9, Hmgn3, Atp6v1c1, Rpl12, Mvd, Plbd1, Rgs19, Hbs1l,
Puf60, Ube2b, S100a4, Srp68, Sdf2l1, Pglyrp1, Nudt16l1, Cdca8, Dram2, Limd2, Cnot9, Snrpb, Prex1, Orm1, LOC366772, Prelid1, LOC685548, Coro1b, Npm1, Grk2, H2ax, Dennd4b, Gda, Msrb1, Ola1,
Psmd13, Mpnd, Rps3a, Tmpo, Kif15, Dnajc9, Serp1, Bap1, Txnip, Cox7a2l, Lcn2, Anapc11, Hck, Prr14, Brpf1, Ptp4a3, Ndufa3, Ccdc22, Anapc15, Fbxw11, Psmd4, Slpi, Ggh, Nsa2, Rnaset2,
Atp13a1, Tyrobp, Sag, Pgls, Tuba1b, Utp3, Tpt1, Srsf11, Psmb3, Cops9, Psma6, Calm2, Vsir, Bst1, Ypel3, Tmem134, Cox7b, Cxxc5, Cert1, Csde1, Wdr1, Map2k5, Arhgap45, Rpia, Chaf1a,
Cstb, Khk, Hnrnpk, S100a9, Mxd3, Stat2, Fth1, Ybx1, Anp32a, Tor1aip1, Arl5c, Actl6a, Abtb1, Cnp, Fmnl1, Pgam1, Use1, Usp38, Cln6, Rassf5, Btg2, Gbe1, Aif1, Cdc50a, Gpsm3,
Grn, Nsun2, Vim, Snw1, Lig4, Mmp9, Eif2s1, Cyb561a3, Gnb1, Hopx, Papss1, Ptpn6, Erp29, Cenpt, Rhoa, Fancd2, Pmvk, Mgat1, Prkd3, Psmc4, Pkib, Tk1, Rpl39, Ncaph2, Slc7a9,
Slc35b2, Cnot8, Bloc1s2, Arhgef18, Arap1, Vdac2, Psme2, Isca1, Prpsap2, Ddx39a, Rps11, Hal, Gstp1, Ppp1r13b, Ranbp9, Bnip3l, Syk, Churc1, Il16, Psenen, Git2, Ostf1, Glcci1, Gjd2, Hmgn1,
Paics, Ythdf1, Ezr, Arrdc1, Psmb10, Cdk1, Npc2, Alox5ap, Yrdc, Creg1, Tmem50a, Nkg7, Mvk, Hnrnpm, Sert1, Smad5, Tbca, Fam120a, Rpl13a, Lrg1, Ibsp, Capg, Kifc1, Fcnb, Cd37,
Prcc, Lamtor4, Dtx2, Tbc1d2b, ARD1, Tcof1, Ucp2, Ip6k1, Baz1b, Rab4b, Ctdsp1, Usf2, Mmp14, Blk, Emc3, Hp, Arhgdib, Cnpy3, Cops4, Adgre5, Ccl6, Rbm10, Sox4, Calm3, Dpp4,
Kel, Fundc1, Copb2, Dalrd3, Hspa8, Chd3, Jchain, Kansl2, Sf3b2, Polr1h, Furin, Sike1, Lyz2, Nid2, Mgst1, Ndufb8, Lamtor1, Clk4, Eef1b2, Eif5, Ncbp1, RT1-DMb, Rab24, Lamtor2, Trappc1,
Cpsf1, Stmn1, Tnfsf12, Ptpn18, Zfp36l1, Dpp7, Septin9, Dus1l
